Set: AD-89-ID99_0.01uM
Species: Homo sapiens
Database: Harmonizome dataset NIBR DRUG-seq U2OS MoA Box Gene Expression Profiles
Description: Dose=0.01uM, Furosemide [USAN:USP:INN:BAN:JAN], Antidiuretic targeting CA1, CA4, CA5A, TPMT, CA5B (Novartis, 3440)
Link: https://pubchem.ncbi.nlm.nih.gov/compound/3440
Set type: drug perturbation
Association: gene-drug perturbation associations by differential expression of gene following drug perturbation
Measurement: gene expression by RNA-seq

Increased expression (87):
- LGALS1 (galectin 1)
- UBC (ubiquitin C)
- RPL35 (ribosomal protein L35)
- S100A6 (S100 calcium binding protein A6)
- NDUFA11 (NADH:ubiquinone oxidoreductase subunit A11)
- C12orf57 (chromosome 12 open reading frame 57)
- MRPL41 (mitochondrial ribosomal protein L41)
- RPS3 (ribosomal protein S3)
- UBB (ubiquitin B)
- ZNRD2 (zinc ribbon domain containing 2)
- RPS14 (ribosomal protein S14)
- RPL18A (ribosomal protein L18a)
- RPS5 (ribosomal protein S5)
- NME1-NME2 (NME1-NME2 readthrough)
- UXT (ubiquitously expressed prefoldin like chaperone)
- RPS19 (ribosomal protein S19)
- RPL36 (ribosomal protein L36)
- PRDX5 (peroxiredoxin 5)
- NDUFB7 (NADH:ubiquinone oxidoreductase subunit B7)
- ATP5F1A (ATP synthase F1 subunit alpha)
- RPL18 (ribosomal protein L18)
- FAU (FAU ubiquitin like and ribosomal protein S30 fusion)
- S100A2 (S100 calcium binding protein A2)
- COX8A (cytochrome c oxidase subunit 8A)
- RPL28 (ribosomal protein L28)
- PHPT1 (phosphohistidine phosphatase 1)
- MRPL57 (mitochondrial ribosomal protein L57)
- DDTL (D-dopachrome tautomerase like)
- C19orf33 (chromosome 19 open reading frame 33)
- PSMA7 (proteasome 20S subunit alpha 7)
- PSMB3 (proteasome 20S subunit beta 3)
- RPS16 (ribosomal protein S16)
- ECI1 (enoyl-CoA delta isomerase 1)
- RPL8 (ribosomal protein L8)
- S100A11 (S100 calcium binding protein A11)
- SIVA1 (SIVA1 apoptosis inducing factor)
- RPS9 (ribosomal protein S9)
- RPL30 (ribosomal protein L30)
- SNU13 (small nuclear ribonucleoprotein 13)
- RNF181 (ring finger protein 181)
- S100A9 (S100 calcium binding protein A9)
- COX5B (cytochrome c oxidase subunit 5B)
- NDUFB11 (NADH:ubiquinone oxidoreductase subunit B11)
- TIMP1 (TIMP metallopeptidase inhibitor 1)
- SSR4 (signal sequence receptor subunit 4)
- LAMTOR4 (late endosomal/lysosomal adaptor, MAPK and MTOR activator 4)
- PTRHD1 (peptidyl-tRNA hydrolase domain containing 1)
- RPS26 (ribosomal protein S26)
- TIMM10 (translocase of inner mitochondrial membrane 10)
- CISD3 (CDGSH iron sulfur domain 3)
- URGCP-MRPS24 (URGCP-MRPS24 readthrough)
- NDUFB8 (NADH:ubiquinone oxidoreductase subunit B8)
- NNMT (nicotinamide N-methyltransferase)
- RPS10 (ribosomal protein S10)
- MRPL14 (mitochondrial ribosomal protein L14)
- RPL10A (ribosomal protein L10a)
- TMEM205 (transmembrane protein 205)
- CENPX (centromere protein X)
- GSTP1 (glutathione S-transferase pi 1)
- NENF (neudesin neurotrophic factor)
- PSMB6 (proteasome 20S subunit beta 6)
- COX6B1 (cytochrome c oxidase subunit 6B1)
- BLVRB (biliverdin reductase B)
- PITX1 (paired like homeodomain 1)
- LSM7 (LSM7 homolog, U6 small nuclear RNA and mRNA degradation associated)
- NDUFAF8 (NADH:ubiquinone oxidoreductase complex assembly factor 8)
- LGALS3 (galectin 3)
- PFDN5 (prefoldin subunit 5)
- RPL15 (ribosomal protein L15)
- RPS15 (ribosomal protein S15)
- SSNA1 (SS nuclear autoantigen 1)
- RPS7 (ribosomal protein S7)
- NDUFS7 (NADH:ubiquinone oxidoreductase core subunit S7)
- RABAC1 (Rab acceptor 1)
- MIEN1 (migration and invasion enhancer 1)
- SERF2 (small EDRK-rich factor 2)
- GUK1 (guanylate kinase 1)
- NDUFA13 (NADH:ubiquinone oxidoreductase subunit A13)
- METTL26 (methyltransferase like 26)
- CHCHD5 (coiled-coil-helix-coiled-coil-helix domain containing 5)
- MZT2B (mitotic spindle organizing protein 2B)
- RPL13A (ribosomal protein L13a)
- BAX (BCL2 associated X, apoptosis regulator)
- SDC4 (syndecan 4)
- NDUFB9 (NADH:ubiquinone oxidoreductase subunit B9)
- MRPL13 (mitochondrial ribosomal protein L13)
- YIF1A (Yip1 interacting factor homolog A, membrane trafficking protein)

Decreased expression (8):
- TRIM26 (tripartite motif containing 26)
- PPARG (peroxisome proliferator activated receptor gamma)
- ADAM9 (ADAM metallopeptidase domain 9)
- ARHGEF12 (Rho guanine nucleotide exchange factor 12)
- SEC24C (SEC24 homolog C, COPII component)
- LATS2 (large tumor suppressor kinase 2)
- HNRNPK (heterogeneous nuclear ribonucleoprotein K)
- TERF2IP (TERF2 interacting protein)
